Gene set: Ctcf Boundary Remodels Hox GSE113191 1
Species: Homo sapiens
Database: Enrichr library RNAseq Automatic GEO Signatures Human
Study: GSE113191
Set type: genes differentially expressed between conditions of a GEO RNA-seq study

Up-regulated or higher (250):
ABCC6, AC092651.1, ACAP1, ACP3, ADAMDEC1, ADGRE1, ADGRE3, AIM2, AK1, AK4, ALDH3B1, ALOX12, ALOX5, ALOX5AP, ANXA1, ARHGAP10, ARL4C, B3GNT7, BAMBI, BMP2, BMPER, C11orf21, C12orf75, C3, CACNA2D3,
CALB2, CAMK1, CAMSAP2, CATSPER1, CCL2, CCNA1, CD163L1, CD177, CD38, CD48, CD52, CD82, CDRT4, CEACAM4, CEBPB, CFP, CHPF, CHST12, CILP2, CKM, CLCN4, CLEC12A, CLEC1B, CLSTN2, CNR2,
CNTN4, COLQ, CPVL, CRACR2B, CRAT, CRYBB1, CTD-3214H19.16, CTSW, CXCL8, CXCR2, CXCR4, CYB5A, CYBB, CYP2E1, DAPK1, DDX11L1, DLX1, DLX2, DNAJC5B, DOK3, DUSP6, EMID1, EPX, EVA1B, FAM163A,
FBP1, FCER1G, FCER2, FCMR, FEZ1, FIBCD1, FKBP1B, FLOT1, FOLR2, FST, FXYD6, GABARAPL1, GALNT18, GHRL, GIPC3, GPR34, GPR35, GPR68, GPRC5C, GSG1, GSN, HACD1, HAL, HCST, HEG1,
HK3, HPD, HSBP1L1, IER3, IGFBP7, IGSF6, IL13RA1, IL32, INPP4B, INPP5J, IQGAP2, IRF5, ITGA6, ITGAM, ITGB7, JAK3, JAZF1, JUP, KCNQ1, KIT, KLHDC7B, KLRC4-KLRK1, KRCC1, KRT81, LAMP5,
LMO4, LSP1, LTC4S, LYRM1, LYZ, MARCHF3, MCEMP1, MERTK, METTL9, MGAT3, MS4A3, MS4A4E, MSL3B, MYL9, MYO1E, MYO1G, MYOF, NAIP, NBDY, NCF1, NCF1B, NCF1C, NCR3, NDRG2, NFAM1,
NHSL2, NMNAT3, NOXA1, NPW, OLFML2A, OLFML3, OLR1, ORAI3, OSBPL5, P2RX1, PAK5, PDE1C, PEX11G, PIK3R5, PILRA, PIPOX, PITPNM1, PLB1, PLCB2, PLCB4, PLEKHO1, PMP22, PPP1R14C, PRG2, PRG3,
PRSS36, PSAP, PTAFR, PTCH1, PTK2, PTK6, PTPN3, RAB37, RASGRP3, RBM47, RHEX, RIN3, RNASE1, RNASE6, RNF135, RNF175, ROGDI, ROR2, RP11-848G14.5, S100A9, SCARA5, SCPEP1, SERPINA1, SERPINB10, SERPINH1,
SESN3, SGSH, SIGLEC12, SIGLEC7, SLAMF7, SLC12A7, SLC12A8, SLC27A3, SLC2A10, SLC2A6, SLC2A8, SLC49A3, SLC66A3, SLC6A13, SMAD1, SMYD3, SORT1, SPATC1, SPRY4, STAP1, STRA8, SULF2, SUMF1, SUSD1, TDRD9,
TEX101, TMEM265, TMEM52B, TMIGD3, TMTC2, TNF, TNFRSF11B, TP73, TPCN1, TPST2, TRAPPC2B, TRGC2, TRIM16, TRPC2, TSPAN32, TTLL3, TUBA8, TVP23C, TVP23C-CDRT4, TYROBP, UNC5B, VSIR, ZNF155, ZNF205, ZNF585A

Down-regulated or lower (250):
ABCA17P, ABCA3, ABCB4, AC005307.3, AC108938.5, ACSS1, ACTL8, ACTN2, ADAMTS9, ADGRA3, ADGRL1, ALOX12B, ANKRD18A, APP, ASAH2, ATP6V0E2, ATP8B2, BATF3, BEX1, BIVM, BMS1P7, BRME1, C2CD2, C8orf88, CACNB1,
CADM1, CAMKV, CBS, CCN3, CCND2, CD37, CD93, CELSR3, CERS1, CES4A, CGREF1, CHFR, CHRNA5, CIART, CKB, CNKSR2, COCH, COL4A2, COX20P2, CROT, CT45A1, CT45A2, CT45A3, CT45A5, CT45A6,
CT45A8, DAGLA, DCBLD2, DDN, DLL3, DNAH14, DPY19L2P1, DYNC1I1, DZIP1, DZIP1L, EDA2R, EDNRB, EHD2, EIF5A2, EN2, EPHX2, EPOP, ERAS, ERBB4, ERFE, ESYT3, EXD2, FAIM, FAM110D, FAM174B,
FAM184B, FBXO17, FGFBP3, FHIT, FJX1, FLNC, FRMD4B, FZD8, G0S2, GALNT12, GALNT14, GATM, GNA11, GOLGA7B, GPAA1P1, GPC3, GPR150, GPR176, GPR63, GPRIN1, GPX7, HAPLN4, HES4, HHIPL1, HMX2,
HMX3, HNF4G, HOXA13, HOXA3, HOXA4, HOXA5, HOXA7, HS3ST1, HSPA4L, ICAM5, IGKC, IL12RB2, INPP1, ITPRIPL1, JSRP1, KBTBD12, KCNG1, KCNQ4, KITLG, KLF3, KLHL35, KLRG2, KRABD3, LAPTM4B, LHX6,
LINC02693, MALL, MANSC1, MC1R, MEIOB, MEIS3P1, MEST, MEX3A, MGMT, MLF1, MORN4, MPV17L, MRAS, MSRB3, MVB12B, MYO7A, NECAB1, NEFH, NFIX, NINL, NKX2-3, NKX2-4, NLRP6, NOS3, NRIP3,
OCIAD2, OLIG2, OSBP2, P3H3, PAM, PIK3R3, PIMREG, PINLYP, PITX3, PLAAT1, PLEKHG4, PLXNA1, PNMA3, PNPLA4, PPM1E, PPM1M, PPP1R3C, PPP1R3G, PRDM13, PRSS12, PTPRS, RAB11FIP3, RAB3IL1, RAB6B, RANBP17,
RASA4, RASA4CP, RBFOX2, RFPL1, RHOBTB3, RIBC2, RNF157, ROBO3, RP11-1223D19.1, RP11-403I13.9, RP11-495P10.9, RP11-61N20.3, RP11-89K11.1, RPS6KA2, RTL8B, RYR2, SCML1, SCML2, SEMA3F, SERPINB6, SH2D4A, SLAMF8, SLC15A3, SLC1A3, SLC9A5,
SLFN13, SMAD5, SMC1B, SNTA1, SOBP, SPHK1, SPIN3, SPIRE1, STC2, SUGCT, SYNGR3, TBC1D30, TBX18, TCHH, TEAD4, TET1, TIGD2, TLCD3A, TLX2, TNFRSF8, TNN, TRIM54, TRIM9, TSC22D1, TUBB3,
TUSC1, UACA, VAT1L, WNK2, YBX2, ZBED3, ZFP36L1, ZIC1, ZIC2, ZNF28, ZNF321P, ZNF444P1, ZNF468, ZNF518B, ZNF532, ZNF541, ZNF550, ZNF583, ZNF69, ZNF717, ZNF718, ZNF761, ZNF816, ZNF83, ZYG11A
